Organism: Homo sapiens
Source: Enrichr library RNAseq Automatic GEO Signatures Human
Set type: genes differentially expressed between conditions of a GEO RNA-seq study

Up-regulated or higher (250):
ABHD4, ACER2, ACTBL2, ADAM17, ADAM19, ADD1, ADGRE5, AKR1A1, ALDH3B1, ANKRD22, ANKRD40, AP5Z1, AQP1, ARL6IP5, ARPC3, ASAH1, ASB13, ASB2, ASMTL, ATG101, ATOSB, ATP6V0D1, ATP6V0E1, ATXN1, ATXN7L3B,
B4GALT1, BAHD1, BAIAP2, BBS4, BCL2L13, BDH2, BMAL1, BRK1, BSDC1, C12orf76, C1orf216, C22orf39, CASKIN2, CASP7, CBX7, CCDC127, CCDC28A, CCDC69, CCDC80, CCDC90B, CCNG2, CCNP, CCPG1, CELSR3, CERT1,
CHURC1, CLN5, COL6A1, COX7C, CPEB2, CPEB4, CROT, CRY2, CSRNP2, CTNND1, CTSF, CYB561D1, DCAF5, DDX24, DEF8, DHRS7B, DNAJB5, DNASE2, DUSP16, ECM1, EDC3, EDRF1, EFCAB14, EIF2AK3, ELF1,
ENTPD7, EVI5L, FAM168A, FBXL18, FBXO10, FCHO2, FERRY3, FHIP1B, GABARAPL1, GBP3, GLG1, GNL1, GNS, GOLGB1, GRN, GTF2B, HLA-B, HLA-C, HLA-E, HSPB8, HTT, IFNGR1, IFT46, IL13RA1, IQCB1,
IQCE, IQSEC3, IRAK2, IST1, ITGA5, ITM2B, KAT14, KCNJ14, KDM6B, KIAA0319L, KIF17, KLC4, KLF4, KLHDC3, LGALS3BP, LGMN, LIMK1, LIPH, LMBR1L, LMBRD1, LRRN4CL, LSM14B, MAGEA10, MANSC1, MAP7,
MAPRE2, MED15, MEF2D, MFAP2, MFGE8, MGAT4B, MGRN1, MIA3, MIMS2, MKNK1, MKRN1, MLLT6, MOAP1, MPZ, MR1, MTMR14, MYORG, NCSTN, NIPAL2, NKPD1, OOEP, OSBPL7, OSMR, PBXIP1, PCMTD1,
PDCD1LG2, PGM2L1, PINK1, PLA2G15, PLCD3, PLD3, PLEKHA8, PLEKHH1, PLEKHO2, PLK2, PRCP, PRICKLE2, PRKAB2, PSAP, PSEN1, RABL6, RETSAT, RIT1, RMND5A, RNF149, RNF19A, RNFT1, RO60, RPRD2, SAR1B,
SATB1, SCYL3, SDF2, SEL1L3, SEMA6D, SERINC3, SF3B1, SH3GL1P3, SIK2, SKI, SLC11A2, SLC16A6, SLC25A18, SLC25A20, SLC26A11, SLC35D2, SLC38A7, SLC39A7, SLC40A1, SLC48A1, SLFN5, SMCR8, SMPD1, SPTBN5, STAT3,
STX12, STX6, SUPT5H, SYNJ2BP, TADA2B, TAS1R3, TATDN3, TBC1D10A, TBC1D20, TCTN2, TECPR2, TGFB3, TLR3, TMBIM6, TMC7, TMED5, TMEM184B, TMEM25, TMEM59, TMEM91, TNFSF15, TNIK, TOM1, TPP1, TRAPPC6B,
TRIB1, TRIM39, TRIM52, TULP3, UBC, UBE2O, UBE2Q2, UBTD1, UBTD2, USP11, USP30, VPS18, WBP1L, WDR48, XKR8, XXBAC-BPG32J3.22, YPEL5, ZBTB40, ZDHHC11, ZER1, ZFP36L1, ZMAT3, ZNF540, ZNF770, ZNF92

Down-regulated or lower (250):
GTF2H2, FIBP, BOP1, LILRB3, H1-10, IRAK1, CERS2, PSRC1, RPS9, RPS7, CD9, PTGES2, TCAF1, PRMT1, HAUS6, CCT5, FBXO38, PCLAF, SLBP, RRS1, EIF3K, CERS1, SNRPC, AC012314.3, AC012314.1,
HNRNPH1, RPS4X, SMAD5, ALG14, ARHGEF39, CCNA1, RPL35A, RAB29, FARSB, TSNAX, DSCC1, CCNA2, NDUFA8, SGO2, RPL18A, RPL37A, PPAN, RRN3, RPS6, CKAP4, RFC4, PFAS, SLC25A10, FOSL1, DBF4,
AC012314.5, ANP32B, CCT7, RPL36A, NRG1, ABI2, RNASEH2A, GINS2, PRIM1, COMTD1, SMC4, ARL5A, RPS27A, SSRP1, MRPL9, CIP2A, RNASEH1, STMN1, AC012314.6, GPR37, MRPL37, NDUFAF8, DMXL2, POLR2E, SAPCD2,
CPNE3, RPL29, G2E3, ANKRD39, ITGB1BP1, SRSF1, HNRNPA1, TXNDC5, TMEM97, RPL12, USP5, RASA3, EXOSC2, DYNC2I2, CDK8, PYCR1, RPL26, NDUFAB1, RPS8, DDIAS, PRMT6, RPL17, CTD-2116N17.1, ANKRD36, PABPC4,
DPP9, ATP6V1E2, HSPA8, HMMR, FAR2, ANKRD20A2P, RACK1, SLC25A40, HNRNPD, RPL23, GPN3, NDC80, SSNA1, NTHL1, NXPH2, TAF9B, FADS1, PARP1, SEPTIN11, RPS26, PSMB6, TEDC1, PPM1E, FAM174C, ASL,
EEF1E1-BLOC1S5, RPL9P8, POLQ, PCNA, CAMK4, ARHGAP11A, RPS3A, CA2, RPL5, NPM1, RPS3, CDT1, CXCL2, EPHB4, AC012314.4, UBE2S, RPS10, CCNF, SRFBP1, EIF3F, RPL9, TCEA1, ZNF704, PCBP2, AC012314.2,
MYO1C, BOLA2, WDHD1, C1QL1, PSMD7, C12orf43, HNRNPC, VARS1, RPL27, MTG1, KNL1, NUCLEOLIN, CCT4, ARPC1A, TMPO, BOLA2B, MTHFD1, ARHGAP29, RNGTT, PKMYT1, RTEL1, DFFA, PRR11, SSR2, MRPL12,
RPL32, NHP2, RPS24, ASRGL1, DNMT1, KRR1, DSN1, SLC4A7, RPL34, KDELR3, CEP57L1, THUMPD3, PDE7A, DOCK10, RPL13A, TOMM22, TUBG1, E2F1, SNRNP25, HYLS1, RPL11, CDKN2C, TCAF1P1, IGF2BP2, SRRT,
APLN, TCF19, HMBS, HRAS, SAC3D1, E2F8, SRP9, POLR1E, RPS15, CHML, TMOD2, MRPL23, HGH1, DEPDC1B, KCTD9, POLA2, C19orf48P, OIP5, CDC7, UTP20, NSA2, FANCB, MYBBP1A, RP11-345J4.5, NDE1,
RAI14, CMC2, TMEM168, RPL6, NOC2L, ELK3, RPL8, EPHB2, SPIN4, RPL38, SPDL1, IVNS1ABP, PSMA7, INPP5F, EEF1G, WSB2, TRIQK, SGMS2, PLAC8, RUVBL2, RPL14, SF3B3, HORMAD1, DUT, SRM

Gene set: Zz-Type Zzz3 Atac Complex-Mediated GSE100009 3
Study: GSE100009
